Gene list: Perturb_2397_OE_PGR_SRP352947
Species: Homo sapiens
Database: Harmonizome dataset PerturbAtlas Signatures of Differentially Expressed Genes for Gene Perturbations
Description: OE perturbation targeting PGR in Breast cancer cell MCF-7 (Xenografted mammary gland) tissue (Study accession: SRP352947) (PerturbAtlas)
Set type: gene perturbation
Association: gene-gene perturbation associations by differential expression of gene A following perturbation of gene B
Measurement: gene expression by RNA-seq

Increased expression (3):
SH3PXD2A, PGR, GLP1R

Decreased expression (2):
PDE6B PHKA2
